BE-16-UV45_10uM
Homo sapiens, Harmonizome dataset NIBR DRUG-seq U2OS MoA Box Gene Expression Profiles

Dose=10uM (Novartis)

Set type: drug perturbation
Association: gene-drug perturbation associations by differential expression of gene following drug perturbation
Measurement: gene expression by RNA-seq

Increased expression (10):
- MYL6 (myosin light chain 6)
- MYL2 (myosin light chain 2)
- MRPL52 (mitochondrial ribosomal protein L52)
- RPS16 (ribosomal protein S16)
- RPS18 (ribosomal protein S18)
- FKBP1A (FKBP prolyl isomerase 1A)
- PPIC (peptidylprolyl isomerase C)
- KRT17 (keratin 17)
- SLC12A9 (solute carrier family 12 member 9)
- RPL37A (ribosomal protein L37a)

Decreased expression (12):
MCM8 KRTAP2-3 VBP1 RPL9 GRAMD4 DIAPH3 SOX17 AARS2 CRYGS PPP2R2C KLF11 UBXN4
